Organism: Homo sapiens
Source: Enrichr library LINCS L1000 Chem Pert
Set type: genes differentially expressed after treatment with a drug or compound
Resource: https://clue.io/

Up-regulated or higher (53):
- AKAP9 (A-kinase anchoring protein 9)
- ALDOB (aldolase, fructose-bisphosphate B)
- ALMS1 (ALMS1 centrosome and basal body associated protein)
- AMT (aminomethyltransferase)
- AMZ2 (archaelysin family metallopeptidase 2)
- ANKRD12 (ankyrin repeat domain 12)
- ANXA2P1 (annexin A2 pseudogene 1)
- APBB2 (amyloid beta precursor protein binding family B member 2)
- APOE (apolipoprotein E)
- ASB4 (ankyrin repeat and SOCS box containing 4)
- ASIC2 (acid sensing ion channel subunit 2)
- BACE1 (beta-secretase 1)
- BHLHE40 (basic helix-loop-helix family member e40)
- BLCAP (BLCAP apoptosis inducing factor)
- BNC2 (basonuclin zinc finger protein 2)
- CARMIL1 (capping protein regulator and myosin 1 linker 1)
- CASKIN2 (CASK interacting protein 2)
- CCR9 (C-C motif chemokine receptor 9)
- CD40 (CD40 molecule)
- CD81 (CD81 molecule)
- CDHR1 (cadherin related family member 1)
- CGGBP1 (CGG triplet repeat binding protein 1)
- CLN3 (CLN3 lysosomal/endosomal transmembrane protein, battenin)
- CNOT4 (CCR4-NOT transcription complex subunit 4)
- CSK (C-terminal Src kinase)
- CSPG5 (chondroitin sulfate proteoglycan 5)
- CTBP2 (C-terminal binding protein 2)
- DDB2 (damage specific DNA binding protein 2)
- DEXI (Dexi homolog)
- DTL (denticleless E3 ubiquitin protein ligase adapter)
- ELOVL6 (ELOVL fatty acid elongase 6)
- EP300 (EP300 lysine acetyltransferase)
- ERAP1 (endoplasmic reticulum aminopeptidase 1)
- ERGIC3 (ERGIC and golgi 3)
- ERLIN1 (ER lipid raft associated 1)
- FDFT1 (farnesyl-diphosphate farnesyltransferase 1)
- GLI2 (GLI family zinc finger 2)
- GNL3L (G protein nucleolar 3 like)
- GYS1 (glycogen synthase 1)
- HDGFL3 (HDGF like 3)
- HGD (homogentisate 1,2-dioxygenase)
- LOXL1 (lysyl oxidase like 1)
- MBNL2 (muscleblind like splicing regulator 2)
- MISP (mitotic spindle positioning)
- POLD4 (DNA polymerase delta 4, accessory subunit)
- PROS1 (protein S)
- PTK2B (protein tyrosine kinase 2 beta)
- RAC2 (Rac family small GTPase 2)
- SH3BP5 (SH3 domain binding protein 5)
- SMC1A (structural maintenance of chromosomes 1A)
- SYNGR3 (synaptogyrin 3)
- TP53 (tumor protein p53)
- USP14 (ubiquitin specific peptidase 14)

Down-regulated or lower (28):
NRG1 EIF1AX DECR2 REEP4 DCP1A GK2 RREB1 CAPN9 MLLT11 ANK1 GAPDH ADD3 ARIH2 RPA1 HOXB8 FLAD1 ZNF10 NPEPL1 ASCC3 NR3C1 EPB41L1 IGFBP1 UTP25 CD4 NR3C2
TM4SF1 FEV QTGAL

Gene list: CPC015 MCF7 24H-securinine-10.0
